Set: CPC013 VCAP 24H-sew 05685-10.0
Species: Homo sapiens
Database: Enrichr library LINCS L1000 Chem Pert
Set type: genes differentially expressed after treatment with a drug or compound
Resource: https://clue.io/

Up-regulated or higher (55):
- CAPRIN2 (caprin family member 2)
- DOK4 (docking protein 4)
- GPATCH8 (G-patch domain containing 8)
- ADAMTS2 (ADAM metallopeptidase with thrombospondin type 1 motif 2)
- AKR1C1 (aldo-keto reductase family 1 member C1)
- HEMK1 (HemK methyltransferase 1, mitochondrial release factors N(5)-glutamine)
- TP53 (tumor protein p53)
- GYS1 (glycogen synthase 1)
- CCNF (cyclin F)
- CREBZF (CREB/ATF bZIP transcription factor)
- DNAH3 (dynein axonemal heavy chain 3)
- CXCR1 (C-X-C motif chemokine receptor 1)
- ARHGEF7 (Rho guanine nucleotide exchange factor 7)
- HCG4B (HLA complex group 4B)
- BCAT1 (branched chain amino acid transaminase 1)
- NUBP2 (NUBP iron-sulfur cluster assembly factor 2, cytosolic)
- CRB1 (crumbs cell polarity complex component 1)
- FEV (FEV transcription factor, ETS family member)
- C9 (complement C9)
- EEF1G (eukaryotic translation elongation factor 1 gamma)
- EVA1B (eva-1 homolog B)
- HESX1 (HESX homeobox 1)
- AIMP2 (aminoacyl tRNA synthetase complex interacting multifunctional protein 2)
- ESRP2 (epithelial splicing regulatory protein 2)
- CASP6 (caspase 6)
- ALDOB (aldolase, fructose-bisphosphate B)
- HNRNPH2 (heterogeneous nuclear ribonucleoprotein H2)
- BABAM2 (BRISC and BRCA1 A complex member 2)
- CYP2A7 (cytochrome P450 family 2 subfamily A member 7)
- CASKIN2 (CASK interacting protein 2)
- ADGRB3 (adhesion G protein-coupled receptor B3)
- NKAPD1 (NKAP domain containing 1)
- FOXG1 (forkhead box G1)
- CREBBP (CREB binding lysine acetyltransferase)
- REX1BD (required for excision 1-B domain containing)
- AZI2 (5-azacytidine induced 2)
- EIF4E2 (eukaryotic translation initiation factor 4E family member 2)
- DNAAF2 (dynein axonemal assembly factor 2)
- ATXN7L1 (ataxin 7 like 1)
- ATP9B (ATPase phospholipid transporting 9B)
- CD6 (CD6 molecule)
- CLN3 (CLN3 lysosomal/endosomal transmembrane protein, battenin)
- BAIAP2 (BAR/IMD domain containing adaptor protein 2)
- ARPP19 (cAMP regulated phosphoprotein 19)
- CCDC92 (coiled-coil domain containing 92)
- CA9 (carbonic anhydrase 9)
- CYB5B (cytochrome b5 type B)
- EHD1 (EH domain containing 1)
- CRNN (cornulin)
- BLNK (B cell linker)
- BLOC1S1 (biogenesis of lysosomal organelles complex 1 subunit 1)
- GCAT (glycine C-acetyltransferase)
- CLDN18 (claudin 18)
- FANCI (FA complementation group I)
- GREM2 (gremlin 2, DAN family BMP antagonist)

Down-regulated or lower (100):
ACLY ALOX5AP BCAR3 BNIP3 CAD CALU CCNB2 CGA CREG1 CUL9 CXCR4 CXCR5 CYCS DLEC1 DTX2 ELOVL6 FKBP14 GABPB1 GAPDH GPD2 H2BC8 HERPUD1 HS3ST3A1 HSPA1L ID3
ID4 IFNA14 IFNGR1 IGFALS IGHMBP2 IL12A IL17RC IMPDH1 IQSEC3 IRS4 ITCH ITGB4 ITIH4 ITPR1 KAT8 KCNQ2 KDM4A KDM6A KLK13 KRT5 L1TD1 LAMP2 LHX1 LIN7A LPCAT4
MEAK7 MPP3 NCAPD2 NEUROD6 NOX1 NOX4 NPAS2 NPEPL1 NPHS1 NPM1 NR4A3 NTRK2 NUP88 PKLR PLPP1 PLXNB2 PPFIBP2 PPIA PPP1R14B PPP4C PRAMEF11 PRAMEF12 PRPF4 PRX PTPN21
QKI REEP4 RFC2 RPA1 RREB1 SERPINB13 SYTL2 TADA3 TAF4 TAF6 TAFAZZIN TBC1D1 TCFL5 TEAD3 TGM2 TIMP3 TM6SF1 TSKU VEGFA WASHC3 WASHC4 WNT7A WSB2 ZBTB24 ZNF83
